# KN-93

Organism: Homo sapiens
Source: PTMsigDB
Category: sites that change under a drug in P100 assays

Proteins with sites that go up (61):
- CDC42BPA (CDC42 binding protein kinase alpha): S1629 up
- LAD1 (ladinin 1): S394 up
- TUSC2 (tumor suppressor 2, mitochondrial calcium regulator): S50 up
- SIN3A (SIN3 transcription regulator family member A): S10 up
- PCIF1 (phosphorylated CTD interacting factor 1): S116 up
- CTTN (cortactin): T401 up
- HUWE1 (HECT, UBA and WWE domain containing E3 ubiquitin protein ligase 1): S1084 up
- SGO1 (shugoshin 1): S468 up
- KIF22 (kinesin family member 22): S543 up
- MKI67 (marker of proliferation Ki-67): S1207 up; S1636 up; S584 up
- ALS2 (alsin Rho guanine nucleotide exchange factor ALS2): S1335 up
- CNOT12 (CCR4-NOT transcription complex subunit 12): S672 up
- TLE1 (TLE family member 1, transcriptional corepressor): S286 up
- CARHSP1 (calcium regulated heat stable protein 1): S30 up
- MAP2 (microtubule associated protein 2): S1782 up
- ZNF318 (zinc finger protein 318): S501 up
- PLEC (plectin): S4386 up
- RPLP1 (ribosomal protein lateral stalk subunit P1): S104 up
- TTC33 (tetratricopeptide repeat domain 33): S197 up
- WDR44 (WD repeat domain 44): T219 up
- FBL (fibrillarin rRNA 2'-O-methyltransferase): S124 up
- DAP (death associated protein): S91 up
- AFF1 (ALF transcription elongation factor 1): S588 up
- KAT7 (lysine acetyltransferase 7): T88 up
- AJM1 (apical junction component 1 homolog): S109 up
- BIN1 (bridging integrator 1): S331 up
- SH3GL1 (SH3 domain containing GRB2 like 1, endophilin A2): S288 up
- HERC2 (HECT and RLD domain containing E3 ubiquitin protein ligase 2): S2454 up
- ERC1 (ELKS/RAB6-interacting/CAST family member 1): S21 up
- HMGN5 (high mobility group nucleosome binding domain 5): T31 up
- TPD52L2 (TPD52 like 2): S96 up
- CDC42EP3 (CDC42 effector protein 3): S108 up
- CENPC (centromere protein C): T130 up
- KLC2 (kinesin light chain 2): S610 up
- RGS3 (regulator of G protein signaling 3): S401 up
- ZNF462 (zinc finger protein 462): T1008 up
- SCAF11 (SR-related CTD associated factor 11): S796 up
- HSF1 (heat shock transcription factor 1): S363 up
- ATRX (ATRX chromatin remodeler): S316 up
- MAP4K4 (mitogen-activated protein kinase kinase kinase kinase 4): S830 up
- LMNA (lamin A/C): S404 up
- LMNB1 (lamin B1): T20 up; S391 up
- WDR62 (WD repeat domain 62): S1123 up
- RTKN (rhotekin): S106 up
- TCOF1 (treacle ribosome biogenesis factor 1): S906 up
- EDC4 (enhancer of mRNA decapping 4): T693 up
- TSSC4 (tumor suppressing subtransferable candidate 4): S93 up
- LARP1 (La ribonucleoprotein 1, translational regulator): S774 up
- GRB10 (growth factor receptor bound protein 10): S476 up
- LARP1B (La ribonucleoprotein 1B): S60 up
- TRPS1 (transcriptional repressor GATA binding 1): S573 up
- PFKFB2 (6-phosphofructo-2-kinase/fructose-2,6-biphosphatase 2): S466 up
- CLINT1 (clathrin interactor 1): S245 up
- ABI1 (abl interactor 1): S183 up; S225 up
- HNRNPK (heterogeneous nuclear ribonucleoprotein K): S284 up
- AKIRIN2 (akirin 2): S21 up
- CFL1 (cofilin 1): S3 up
- SRRM1 (serine and arginine repetitive matrix 1): S450 up
- SEPTIN7 (septin 7): T332 up; T426 up
- NKTR (natural killer cell triggering receptor): S379 up
- MTFR1 (mitochondrial fission regulator 1): S119 up

Proteins with sites that go down (60):
- DNTTIP2 (deoxynucleotidyltransferase terminal interacting protein 2): T61 down
- CDK1 (cyclin dependent kinase 1): Y15 down
- MTCL1 (microtubule crosslinking factor 1): S1730 down
- RBBP8NL (RBBP8 N-terminal like): S283 down
- PAK4 (p21 (RAC1) activated kinase 4): S181 down
- CAP1 (cyclase associated actin cytoskeleton regulatory protein 1): S308 down
- SMARCC2 (SWI/SNF related BAF chromatin remodeling complex subunit C2): S302 down
- IWS1 (interacts with SUPT6H, CTD assembly factor 1): S720 down
- SMARCC1 (SWI/SNF related BAF chromatin remodeling complex subunit C1): S310 down
- RPL28 (ribosomal protein L28): S115 down
- SSH2 (slingshot protein phosphatase 2): S461 down
- CTNNB1 (catenin beta 1): S675 down
- HMGB1 (high mobility group box 1): S35 down
- TP53 (tumor protein p53): S392 down
- TOP2B (DNA topoisomerase II beta): S1552 down
- UIMC1 (ubiquitin interaction motif containing 1): S653 down
- EML4 (EMAP like 4): S144 down
- BCLAF1 (BCL2 associated transcription factor 1): S648 down
- RBM23 (RNA binding motif protein 23): S142 down
- PSMA5 (proteasome 20S subunit alpha 5): T55 down
- STIM1 (stromal interaction molecule 1): S575 down
- RNF2 (ring finger protein 2): S41 down
- MYPN (myopalladin): S1047 down
- UBR4 (ubiquitin protein ligase E3 component n-recognin 4): S625 down
- TOP2A (DNA topoisomerase II alpha): S1525 down
- PRKAR1B (protein kinase cAMP-dependent type I regulatory subunit beta): S83 down
- PPIG (peptidylprolyl isomerase G): T358 down
- MARCKS (myristoylated alanine rich protein kinase C substrate): S167 down
- PALM2AKAP2 (PALM2 and AKAP2 fusion): S393 down
- MSL2 (MSL complex subunit 2): S345 down
- POLR2A (RNA polymerase II subunit A): S1864 down
- ATXN2 (ataxin 2): T741 down
- BRIP1 (BRCA1 interacting DNA helicase 1): S206 down
- VCL (vinculin): Y822 down
- CEP128 (centrosomal protein 128): S1008 down
- REXO4 (RNA exonuclease 4): S15 down
- MTFR1L (mitochondrial fission regulator 1 like): S238 down
- EHD2 (EH domain containing 2): S468 down
- MAP3K2 (mitogen-activated protein kinase kinase kinase 2): S153 down
- SMARCA4 (SWI/SNF related BAF chromatin remodeling complex subunit ATPase 4): S1417 down
- FAM117A (family with sequence similarity 117 member A): S145 down
- OBI1 (ORC ubiquitin ligase 1): S719 down
- PLIN3 (perilipin 3): S241 down
- WDR20 (WD repeat domain 20): S491 down
- LRRFIP2 (LRR binding FLII interacting protein 2): S328 down
- RPS6 (ribosomal protein S6): S240 down
- EIF2B5 (eukaryotic translation initiation factor 2B subunit epsilon): S544 down
- AHNAK (AHNAK nucleoprotein): S5841 down; S5763 down; T2845 down
- CCDC86 (coiled-coil domain containing 86): S188 down
- PRRC2A (proline rich coiled-coil 2A): S808 down
- KDM5A (lysine demethylase 5A): S204 down
- SMG7 (SMG7 nonsense mediated mRNA decay factor): S781 down
- MYCN (MYCN proto-oncogene, bHLH transcription factor): S62 down
- EIF4ENIF1 (eukaryotic translation initiation factor 4E nuclear import factor 1): S670 down
- NAP1L4 (nucleosome assembly protein 1 like 4): S5 down
- TOR1AIP1 (torsin 1A interacting protein 1): S143 down
- UBAP2L (ubiquitin associated protein 2 like): S609 down
- FLNA (filamin A): S1084 down
- RNF20 (ring finger protein 20): S138 down
- SRSF11 (serine and arginine rich splicing factor 11): S449 down

Proteins with sites that go both ways (5):
- ACIN1 (apoptotic chromatin condensation inducer 1): S838 up; S561 down
- NUMA1 (nuclear mitotic apparatus protein 1): S1225 up; S1840 down
- PHLDB1 (pleckstrin homology like domain family B member 1): S404 up; S470 up; S324 down; S461 up; S563 up
- PML (PML nuclear body scaffold): S518 up; S505 down
- SRRM2 (serine/arginine repetitive matrix 2): S1857 up; S876 down
